Organism: Homo sapiens
Source: Enrichr library LINCS L1000 Chem Pert Consensus Sigs
Set type: genes differentially expressed after treatment with a drug or compound
Resource: https://maayanlab.cloud/sigcom-lincs/#/Download

Up-regulated or higher (242):
LDHB, SOCS2, RAI2, GAD1, EIF5A, DNAJA1, COL6A1, TSPAN5, STEAP3, CCT4, PTS, REEP5, NMI, GLIPR1, LRRN3, DSE, AIM2, MOCOS, DHRS2, CLGN, HMGN1, IDO1, TNFRSF11B, CD40, CD44,
NNMT, NAA15, RAD54B, ZEB1, BAG2, AP1S2, IARS2, HOXC6, NIF3L1, RND3, MED17, RBM7, CCDC86, NCAM1, CD200, PUDP, SSR1, NQO1, NOTCH2, UGCG, STEAP1B, PEA15, BLNK, MAP3K5, JAK2,
VTCN1, PRDX2, CD8B, TPM4, DCTD, ERGIC2, ZNF586, LSM5, CA8, LPAR6, BTF3, SLC5A6, ARF6, NPRL2, TBC1D4, NRN1, CHORDC1, TIMELESS, TFRC, NCAPD3, ADAM12, PRAME, ZBTB1, HNRNPL, SSBP1,
CDC25A, IL20RA, RBMX, MRPS16, ARNT2, PTPN4, TMEM14B, SCGB2A1, UGT8, CD320, GSTO1, PUM2, ACSL5, PSMD6, SRSF3, RHOBTB3, CCNA2, SMC1A, CYTIP, PARP2, PDIA6, HOXB2, APLP2, DCBLD2, TEX30,
HNRNPH1, EIF5, DLC1, LAT2, HDDC2, HMGA1, SMURF2, PRDX3, MAGEA3, ERP29, STEAP1, ZNF302, S100A7, ADI1, ESR1, CYB5R2, PSMA1, GNG11, IRF8, GAR1, HOMER2, LCP1, TYMS, SLIT2, CNPY3,
DKK4, MAP4K3, ATP5MG, ARHGAP5, GDI2, MCUB, CBR3, PROM1, SHOX2, DHRS3, HMBS, GRIA2, MRPL33, QPCT, MPHOSPH6, SSPN, SEMA3C, MAMLD1, TSPAN13, EIF2S3, MSX1, FXYD5, MAGEA6, MAGEB2, FPGS,
HBB, SP3, EXO1, ITGB1BP1, AMIGO2, PLK2, EIF1AX, NXT2, PAK1IP1, PDGFC, HOXB6, SRR, SMG8, PMP22, ZWINT, BDNF, HNRNPU, PDZRN3, CD38, TCF4, LPXN, SCGB1D2, TMX1, STT3A, TMEM109,
PDE4B, PIK3R1, EMP3, DEPDC1, HACD3, CHST11, CANX, GABRP, PRKD3, ZNF589, SLC43A3, TTC27, HSPA8, LEPR, CPOX, DCT, AZGP1, DNAJA3, UQCRFS1, MRPL35, MME, HLA-DMB, ZDHHC6, ADH5, RTN2,
ATP5PF, CLIC2, RXYLT1, MT1M, AKR1B1, KRT10, FAM3C, CD58, KRT13, SRSF7, DNAJC9, GTPBP8, RNF125, UBA6, UNC50, LUM, MMADHC, ADD2, WNT5A, GLRB, PSMD14, FKBP14, METAP1, NT5DC2, RAB23,
CASP2, AKAP7, SLC38A2, SIDT1, HSP90AA1, DHFR, B3GALNT1, AK5, LSM2, TARP, SRRM1, HLA-DOB, PSMB5, GALNT7, TBC1D9, MFAP3L, RARRES1

Down-regulated or lower (247):
ATP1A1, GPATCH8, SDHA, CLDN4, CETN2, AHNAK2, SYNGR3, S100A2, GAA, PLEKHM1, BCAM, PNMA2, ABAT, MMP10, FBXO11, TSPAN8, COL11A1, LTA4H, CD93, TOX3, TCN2, ACO2, CYP4F3, PER1, F5,
CRISP3, NEFM, CEACAM5, KDM5D, CTSA, ZDHHC11, LPCAT1, ANXA3, TCN1, BEX1, GSTA4, C1QTNF3, ARG1, EZR, DIAPH1, PRSS8, CYP1A1, INAVA, PAEP, INSIG1, FXYD2, NHERF1, ISG15, NSG1, AGTR1,
SYNE2, FABP1, SIX1, CDH1, NEBL, SELENOP, CST3, IL32, CIB1, ANOS1, B4GALT5, INHBA, NGRN, MCTP2, CD163, TLR4, KIF1B, CXCL14, RARA, MSMO1, C1QB, DIAPH2, SCEL, CRIP2, ABCA3,
SFTPC, TPSB2, CRYBG1, VPS28, CPNE1, TSC22D3, CLEC2B, C5AR1, KLF10, CP, PLSCR3, CLEC11A, SULT1A2, CD55, AMACR, ABHD4, STOM, GMDS, SPINK1, METRN, SCRG1, MTMR11, TNNT1, TNS3, ASS1,
ZNF185, GPX2, CORO1A, DAPK1, EFNA1, DUSP1, PIP4K2C, DAP, EIF1AY, NAMPT, SPARC, SERPINA1, AMBP, TSPYL5, MFAP4, GNA14, KRT20, DCXR, VWA5A, RPS4Y1, HSPA6, TUBB2A, FBN2, NPC2, SQLE,
GLUL, PEG10, TNFSF10, VAT1, CES2, PIM1, TMEM176B, MAP3K8, PHC2, COMP, CDK5RAP3, C3AR1, TPSAB1, ACAT2, SCD, FGFR4, SLC6A8, TJP2, PFN2, DDIT4, SLC12A7, CPA3, LMO3, RABAC1, PIK3C2B,
TMT1A, CKB, MICAL1, DDAH1, COL17A1, SPP1, LGALS4, TCF7L2, ACTA1, RND1, PRKCZ, PLA1A, THBD, AREG, SOBP, TOB1, NACC2, APOD, GCH1, MAFB, SFTPA2, SDC4, KLHL21, IDH2, RHOB,
SCRIB, FN1, ASL, ST3GAL5, THBS4, ABCC1, SLC4A4, HMGCS1, PAN2, PCP4, SCAND1, GRN, DYSF, CYFIP2, DMXL2, ASPN, GPRC5A, GOLGB1, SMCO4, TIMP3, RAB40B, NQO2, A2M, CALML4, CLDN3,
OLFM1, EPS8L2, COXFA4L2, LIPG, FGFR3, STXBP2, MLF1, BIRC3, PLAUR, FCN1, MGLL, ALDH1A1, JAM3, PYGB, KTN1, CAMK2N1, TMEM176A, S100A14, ARPP19, AMDHD2, TUFT1, CLEC3B, AKR1B10, TSPAN7, ACAA1,
ABCC3, SULT1A1, IFI27, SCNN1A, S100P, NPIPA1, FGFBP1, COL9A3, ACSL1, CLU, PELI2, AKR1C3, MGP, SERPINE1, HTATIP2, HLF, CEACAM6, UPP1, CHST15, ARHGDIB, AGT, CD14

Gene list: NECA
